Organism: Homo sapiens
Source: BioGRID ORCS
Library: CRISPRn (Helliwell, 2018) (CRISPRn, knockout, Cas9)
Format: Pool, phenotype screen
Genes scored: 19049
Analysis: RSA
Hit criterion: Score.2 (RSA) < -5.0
Study: Hyrina A (2019), PMID 31801065

Hits (3):
- TENT4B (terminal nucleotidyltransferase 4B): Log2 0.706
- ZCCHC14 (zinc finger CCHC-type containing 14): Log2 0.699
- WTIP (WT1 interacting protein): Log2 0.549

Screen: Increased hepatitis B virus antigen surface expression ( HBsAg) of an HBV genome integrated cell in the presence of RG7834, a small molecule inhibitor of HBV replication in HepG2-NTCP1 HBV Cas9, RG7834 30 nM
KO of hit genes suppresses the activity of RG7834, a small molecule inhibitor of HBV replication
Cells: HepG2-NTCP1 HBV Cas9 (Hepatitis B virus genome integrated cell line)
Setup: Drug Exposure, 10 Days, RG7834 30 nM
Phenotype: response to virus
